GPR65 knockdown 96h HCC515
Homo sapiens, Enrichr library L1000 Kinase and GPCR Perturbations

Set type: genes differentially expressed after knockdown, knockout, mutation or overexpression of the named gene
Resource: https://clue.io/

Up-regulated or higher (300):
SLC7A4, FHL5, RNF31, CDH7, NEUROG1, TCOF1, EN2, TRBV10-2, ADM2, KCNQ1DN, C22orf31, CAPN10, BLTP3B, SCN1B, RBMXL2, UNC119, ZNF355P, GRIN2D, CCNB1, ID2B, NOL10, PTPRJ, GPR4, GFOD2, RAPSN,
KDM4D, PRDM11, GAD2, PIK3R4, TRPC5, ZFP2, KNL1, OPRM1, PTPRB, MLL4, PHAF1, ADCY6, GPR135, TTLL3, GRM8, DRD3, TBC1D22A, EPHA5, ACAP2, CAV3, TLL1, ELAC1, MYH7B, ERAP1, ADCY10,
CHRNA4, MOS, SH3TC2, DHX34, RARS2, ZNF442, NBEAL2, ZNF518A, PITX3, ANAPC13, GJA9, B3GALT1, ABCA7, COL4A1, RFC1, PCSK6, GDNF, ZSWIM8, ITGB1, RFX1, PIMREG, SH3PXD2A, ADAM18, LOC145678, KLF8,
SEMA4G, RAB30, MUSK, GK2, ELOC, PDGFB, AKIRIN2-AS1, MCF2L2, FOXB1, KLK15, HCN4, RPL7, FGFR2, GLRA1, LFNG, OR2B6, FANCC, TRMU, PDS5A, CLMN, KIAA0040, RGL2, SBSPON, DNAJC28, FAM86C1P,
NEUROG3, MTMR8, TLL2, FOXL1, KIAA0087, PAPSS2, PFKFB1, SLC25A42, CNTNAP3B, LOC440792, LMAN2, TBC1D1, NUP214, ST20, GSG1, JPH2, TEX28, TNNT2, METTL18, CD37, CCDC85B, OPRD1, PHLPP1, PRO2964, C5AR2,
LOC400084, DDX51, CCDC85C, MBD3, KRT32, SRP14, GUCY2D, LRRC3, ENTREP2, SCARB1, TUB, PIN1P1, ZSWIM1, TCP10L3, TTTY2, ADAMTSL2, CCPG1, NPHP1, TNFSF11, VIM, COLGALT1, MYF5, LPAR4, RPGRIP1, C2orf72,
CRYBA1, ASIP, GTPBP10, CELSR1, NPAS1, PPARG, HSD17B4, TRIM46, CASQ2, MINDY2, CHRND, RASSF8, FOXE3, LINC00588, MPL, CABP2, OSGIN2, THAP9, MROH9, NDOR1, DGKQ, CSF2, DNM2, SHH, VIPR2,
OR7C1, SGCG, MGAT1, MED22, OR3A2, GNAT1, MYBBP1A, SOX2, MSH4, RXFP3, NUCB2, LOC100294145, CYP19A1, PMCH, KCNA2, MEFV, ZFP30, HTR1A, MMP24, CCDC70, GABRQ, SLC19A3, ST3GAL4, ZPR1P1, BMP8B,
FGF3, CRHR2, LDHAL6B, ANKS1B, HR44, PCDH12, SCNN1G, AMELX, TAF9, GNGT1, ARFGEF2, PYGO1, MIP, PDZD7, RASAL2, SOX30, ABHD8, SLCO5A1, AZGP1P1, TEX41, MYO7B, POM121L9P, ZNF492, SARDH, WASF2,
GPR25, FUT9, SYNPO2L, F10, CRACDL, LRAT, ATXN10, ANGEL1, PRSS23, CCT8L2, ANG, CTAGE11P, NEUROD2, LY6G6E, FOXA2, FAM120C, VENTXP1, PPY2P, FZD1, IGHMBP2, SLCO2A1, MTNR1A, FGF20, TMEM94, JAK3,
TRPC3, FCGR1A, PCSK7, FBLN1, RNF185, EVI5, TIGD6, CDKN2D, IMPDH1, FAM66D, MORC1, SLC43A1, NTN3, LINC00474, EBF2, ZNF205-AS1, UBE2K, EFCAB6, HCRT, DGKE, FAM215A, TMED5, ITSN1, NUP50, ABCB11,
ATF6, DOK3, RUNX2, HTR7P1, KIAA1549L, BFSP2, PGK2, MASP2, SCIN, LOC100131298, GRK4, CHRNB3, MSX2, MLLT10, NR2F6, ZSCAN12, INSL6, TULP1, WNT1, ADAMTS8, UCP1, BCCIP, LHCGR, HERC2P3, MSH3

Down-regulated or lower (300):
RRAGA, CENPO, AMH, H3C6, MGRN1, NRF1, DNAAF8, SLC38A7, SGF29, FRMD1, NDUFAB1, ERICH1, OR6A2, PRICKLE3, EZH1, VPS13D, TRIM62, TMPRSS5, ZFHX2, RASSF9, TAF4, CORT, TACR1, AGTR2, COA1,
RERE, CDADC1, TES, TRAF2, ASIC4, TBC1D29P, CYBB, TNRC6B, HOXD3, DTX3, IL33R, KCNAB3, ABCF2, NARF, MAPK8, SPART, HNRNPUL2, KLHL18, NAPG, MGAT5, FAM50B, OSBPL10, ZNF79, IKZF4, PMAIP1,
CCL25, ALOXE3, PSMC1, KCTD5, TAF1, KCNJ13, RPS6, KLHL28, GPATCH8, ZNF280B, CRYGB, KLHL20, RFX3, WWP2, KRT35, MTRF1L, MED27, TSSK1B, ACBD4, SLC12A4, SLC18A1, C13ORF41, SNX29, SSUH2, ARK2N,
AHI1, SLC5A2, TREH, S100G, PKLR, SLC25A30, GPER1, HABP4, AGFG2, TAOK2, GADD45A, RPS13, CLASP2, CREBBP, ZNF500, PIP5K1C, MBTPS1, NUMA1, RDH8, CCZ1, SLC34A1, HTR1E, ZNF174, IFT38, EDC4,
BRSK2, VAC14, TAS2R14, RPL23A, IGKV1D-8, SLC9A6, CD2BP2, KCNH2, DTNB, UIMC1, NUBP1, UCP3, ADRA2C, RALB, PGM5, SLC5A12, RPS2P45, GABRG3, PHF20L1, USP34, SLC39A9, TACO1, SNX27, PRPF6, RARB,
PVT1, EXOSC7, CRHR1, DMP1, CCR8, EIF2B2, AMHR2, RFX7, ARIH1, C1orf35, CD7, NKX6-1, CEP63, GTF2A1, KCNJ4, ABCB9, TAS2R13, HOXB2, RAP1GAP, AVPR2, RAB11FIP3, ZSCAN32, WDR59, CYRIB, PCDHB17P,
SLC1A6, DPF3, PMS2P4, NADK, IP6K1, DHRS12, TCF25, H2AC15, STAT5B, ROS1, MLH1, HOXC11, GART, THSD4, KCNA4, IGSF9B, CACNA1C, CEACAM3, BRF1, CAPN2, FMO6P, TRAIP, CIITA, ABO, PHTF2,
CDC27, GSN-AS1, IKZF2, EDA2R, ALPI, CACNG5, CDC42BPA, REPS1, KIFBP, CHMP1A, GEMIN7, ZNF510, MAU2, PAX7, DDR1-DT, BTRC, RPS18, OR10H1, CNTN2, SP2, CDC14A, IL22, SS18L2, ADGRE3, QTGAL,
NPTX2, UBE3A, DPY19L1P1, YLPM1, TCP10L, ZNF224, RPL39, CPSF4, LPCAT4, ST8SIA5, SLC24A1, KCTD13, TSC2, CAMK2A, DOHH, H3C8, LOC100287483, LBR, WWOX, UNKL, VPS35L, RAB3GAP2, RPL10, SLC13A1, ATP6V1D,
TAS2R4, MMP20, BTBD7, DDX27, OTUD7B, ZNF512B, SLC2A9, MS4A2, KDM4A, RAB27A, DCLRE1B, PHC3, KCNC3, GTPBP1, FAABTP, MAPRE3, TRAF3IP3, H2BC11, RPS14, CCDC30, CNOT4, SNTB2, KCND1, CPVL, H2BC15,
TRBC2, EED, QSER1, RPS23, CCDC51, HOXD9, S1PR2, RHOT2, ZCCHC4, ACO2, KLHL22, MR1, SLC22A2, FSTL4, NMT1, GFM1, TEDAR, SLC12A6, ZMYM6, SNX4, CC2D1A, H3C1, TRPC7, NR5A1, AMBRA1,
GPR75, PART1, SLC38A1, PKD1, ARMCX4, OSGEPL1, SLC52A1, GRIK5, CLDN9, KPLCE, ESS2, MBL1P, FGF22, USP49, HLA-DRB6, AARS1, PCDHGC3, BCL7C, CLCN7, SRGAP3, AP1G1, WNT7A, ZNF767P, RPL32, TRMO
